Organism: Homo sapiens
Source: Enrichr library LINCS L1000 Chem Pert
Set type: genes differentially expressed after treatment with a drug or compound
Resource: https://clue.io/

Up-regulated or higher (26):
IL1R2, STEAP1, CHL1, LTB, LPAR1, WASHC4, SH3BP5, XIST, CDH11, ANXA6, TCF21, C7, MAL, CRISP3, CPS1, ABCC4, FGFR4, IGFBP5, RHOH, TREM1, GALNT6, GGH, CHI3L2, PAPSS2, FAS,
HOPX

Down-regulated or lower (57):
AKR1B1, AKR1C1, AKR1C2, AKR1C3, ANXA1, CADM1, CCL2, CCL8, CCN2, CD24, CD58, CD59, CFLAR, CXCL10, CXCL11, CXCL9, DDX3Y, DEPP1, EFEMP1, EIF1AY, ELF3, FABP4, FHL1, FHL2, FOSB,
GABRP, GALC, GPRC5A, H2BC8, HOOK2, HSPB1, ID1, IDO1, IGKV1-5, JAG1, JUN, KDM5D, KRT7, MAP1B, MFAP5, MS4A6A, NQO1, NTRK2, OLFM4, PLAAT3, PROM1, RASGRP1, RCAN1, RND3, RPS4Y1,
SEL1L3, SERPINE1, SERPINE2, SRI, TPD52L1, TPM1, TUBB6

Gene set: LJP005 SKBR3 24H-dasatinib-0.12
